Gene list: Gene Response Knockdown Gli1 GSE143681 1
Species: Homo sapiens
Database: Enrichr library RNAseq Automatic GEO Signatures Human
Study: GSE143681
Set type: genes differentially expressed between conditions of a GEO RNA-seq study

Up-regulated or higher (250):
NEURL1B, RITA1, ZNF395, ZDHHC9, MAGEE1, CYSTM1, PLEKHB1, NRGN, SAPCD2, MT2A, SRF, HSPB7, GAS6, TNFRSF1B, BLTP2, TIPIN, CMIP, ZNF672, GAPDHS, A4GALT, MB, UNG, BACC1, ENC1, IGDCC3,
ABHD17C, ANO1, AC068279.3, LRP8, MNX1, ELN, CRLF1, LHX4, MAB21L4, PIGS, ST3GAL6, KRT42P, GFOD1, TMEM121, ESYT1, GRIN1, GATAD2A, ADCY3, TRAF3IP2, TSPAN15, MIMS2, ITGB3, HS6ST1, TMSB15A, OTX1,
FAM219A, LAMTOR1, SFXN2, SNED1, ACTR1A, NRM, ACTN1, LRRC8A, SENP3, LPCAT1, RHNO1, SOHLH1, PAX5, SEMA3F, MMP15, SLCO4A1, OCLN, CCDC92, GORASP2, OGFOD3, CADM1, DIS3L, CLSPN, FOXK2, RNF157,
CPNE2, FAH, PTCH1, F2RL2, STARD5, MPZ, UHRF1, RBM38, SLIT3, STMN3, TRAC, SLC16A8, NRARP, RHBDD2, ITPRIPL1, LITAF, GLA, TMSB15B, SYNGR1, SCUBE3, ATP2B4, SDC3, FADS1, TMEM97, NUP62,
SOX13, PTCH2, C1orf94, LEFTY1, ETV4, CMTM7, CCDC154, UBXN11, PIM1, LRP10, SH3TC2, STRA6, POLDIP2, THEM6, TIMCC, MAG, CENPO, APOB, MGAT1, SYCP2L, SHMT1, MUC4, AGPAT4, PDXP, IPO5P1,
SLC16A3, RAB5IF, COX8A, MEGF11, DZIP1L, FGFR1, SDC1, AGXT, SLC39A1, ITGB2, MATN4, ADAMTS15, PLEKHS1, MTHFD2, CABLES2, CLCNKA, HAX1, ASPG, GPR78, SF3B4, IQUB, PITPNC1, DNMT3B, LIN52, COL9A1,
CTNNBIP1, B3GALT5, NAA40, PIP4K2C, EMILIN3, PTPA, ZW10, TAGAP, BCL9L, S100A11, ZNF362, BMP3, PARP4, PADI3, ELF4, LMO3, ASF1B, TMED9, PTPN18, CHRAC1, NRTN, WNT11, SLC29A4, EFCAB8, SCMH1,
GSTA4, CROCC2, SDC4, PLAAT1, PKM, TEX261, DMAC2, EXT2, SLC8A3, TUBB, GLI1, SNCG, FSCN1, FAM171A1, PFDN1, APEX1, FOXS1, CACNA2D4, DHRS11, MBL1P, EPOP, SMIM20, MON1B, TTLL4, SLC7A5,
DSTN, MT-CO3, DRD2, SEPTIN8, SORCS2, TMEM200A, ITSN1, WBP2, FLNB, OXCT2, BHLHE41, PDE9A, HEYL, MYLK4, CDCA4, ATP2C2, CDC42EP4, FREM1, UCP2, HHIP, CCDC86, MUC2, MRAP2, EEIG1, MMP11,
NR2E3, KCTD7, CS, FHDC1, ARL2BP, LOXL4, DOP1B, CFC1, MYH10, GNG10, FZD8, NKAIN1, PASK, FANCI, ART3, GUCD1, TRIB2, BTG3, ENTPD2, TRABD2B, SFTPD, DONSON, ZCCHC2, BMP8B, COPS8

Down-regulated or lower (250):
OLFML2B, CMYA5, ZNF678, SATB1, NKAIN4, GXYLT2, RP11-1035H13.3, DMP1, MYL1, ELL2, SPRED3, RP11-681L4.2, SLC7A7, PDCD4, DLG2, PLK2, SEMA4A, RETREG1, AQP1, MGLL, OTUD1, ASH2LP1, NUAK1, RFTN1, OTOF,
SLC16A2, SYNE1, CNTN2, GGT5, RALYL, TMSB4X, MYL11, CRYBB1, TMEM54, RUNX1, SPATS2L, MAP7D2, TTYH2, CHST11, CDC27P1, ZNF844, FRMPD1, IL34, TGFB3, PXDC1, BCRP3, NFKBIZ, USP18, PPM1H, GALNT10,
ADRA2A, SQSTM1, ITGB6, C1QTNF3, EGLN3, CKMT1B, INHBE, BHLHE40, MSTN, PDZRN3, TSPAN33, SLC24A3, ELMOD1, MYH8, THEMIS2, LMCD1, SBK2, KCNMA1, ARL4C, PLD6, BMF, LRRFIP1, SNTB1, FCRLA, SELPLG,
SFRP4, HLA-E, KCNC4, C1QTNF2, ANKRD1, ARHGEF6, TBCC, GADD45A, MAF, KIAA0408, ABLIM1, CSMD1, S100A16, PTK6, CHST4, ACOX3, CGNL1, RHOBTB1, VWA5A, MTUS2, LGI2, HMOX1, DYSF, GNPNAT1, ST13,
FGF7, APOBEC2, RGPD1, NT5M, NNMT, MYPN, SPARC, IL17RD, ARL4A, DLL1, JAM3, DNAJC18, RASSF5, DMBT1, CAPN6, KCNJ12, TMEM268, THSD7B, SGCB, SBDS, PLAU, ADAMTS5, ACTC1, CAVIN2, RBFOX1,
ST8SIA5, CCDC62, AHNAK, OR11M1P, CKMT1A, GDNF, PDZK1, SCG5, TMBIM1, CEP170B, CHST2, PTPRE, ALPK2, ATF3, RND3, DUSP10, ARPP21, P4HA2, IGSF22, NOG, NCALD, MYT1, ATP1A2, KLHL41, GCNA,
LCT, AOPEP, RBM20, PSEN2, WBP1L, DCLK1, STATH, LYSMD2, RP5-1052I5.2, PPP1R16B, OVCH1, TMEM109, ASB5, KRT18P17, SAMD4A, SYF2, CLSTN2, ESYT3, HID1, LRIT3, NCAPGP1, ARHGAP25, DCX, AGT, RAB11FIP1,
PROX1, C1orf105, VLDLR, TSPAN18, DCAF4L1, CASS4, MCHR1, ARSF, LAMB3, RASL11B, ATP2A3, CAMK2B, SEMA3E, CREBL2, TMEM86A, THRB, EDN3, XIRP2, CYTIP, NPC1L1, GALNTL6, TTLL11, AQP3, FZD4, RASSF4,
GDF15, IP6K3, SARDH, CDKL2, CFDP1, PNLDC1, FBLN5, ZNF625, CORO1C, PECAM1, TRIM16, MMP19, CSRP3, SIX1, SBK3, ITGB5, PTGS1, NR1D1, UNC45B, TLL2, OLFML2A, LHFPL4, ANKS1A, LRRC15, TRIB3,
IGFBP5, TERF2IP, PPP1R3C, NEB, CXCR4, RIMS3, RFPL4A, CASP9, SH3BGR, MAP3K7CL, CAMLG, MYOZ2, VGLL2, RRH, ADAMTSL1, GADD45B, C6orf15, SLC8A2, MAP1LC3C, MYO5B, CUX2, PTPRR, SEMA4D, STC2, NCAM1
